CPC004 MCF7 6H-methyl 2,5-dihydroxycinnamate-10.0
Homo sapiens, Enrichr library LINCS L1000 Chem Pert

Set type: genes differentially expressed after treatment with a drug or compound
Resource: https://clue.io/

Up-regulated or higher (17):
AASS ALG12 AOAH APEH ARHGAP25 BABAM2 BAZ2A CIB2 CLDN7 DDR1 GATA3 GYG2 HESX1 MMP2 PTK2B SYNGR3 WASHC3

Down-regulated or lower (12):
- ACO2 (aconitase 2)
- ALDH9A1 (aldehyde dehydrogenase 9 family member A1)
- ALDOA (aldolase, fructose-bisphosphate A)
- ANK1 (ankyrin 1)
- APOOL (apolipoprotein O like)
- CDC14B (cell division cycle 14B)
- CIB2 (calcium and integrin binding family member 2)
- CLEC1B (C-type lectin domain family 1 member B)
- CLEC2B (C-type lectin domain family 2 member B)
- F3 (coagulation factor III, tissue factor)
- KNOP1 (lysine rich nucleolar protein 1)
- SHTN1 (shootin 1)
